Ligustrazine_NCI-H2030
Homo sapiens, Harmonizome dataset Tahoe Therapeutics Tahoe 100M Perturbation Atlas

Ligustrazine perturbation in NCI-H2030 cell line (Tahoe Therapeutics)

Set type: drug perturbation
Association: gene-drug perturbation associations by differential expression of gene following drug perturbation
Measurement: gene expression by RNA-seq

Increased expression (100):
- HSP90AA1 (heat shock protein 90 alpha family class A member 1)
- HSP90AB1 (heat shock protein 90 alpha family class B member 1)
- PM20D1 (peptidase M20 domain containing 1)
- PABPC1 (poly(A) binding protein cytoplasmic 1)
- TFPI2 (tissue factor pathway inhibitor 2)
- TPM3 (tropomyosin 3)
- FGB (fibrinogen beta chain)
- TOP2A (DNA topoisomerase II alpha)
- HNRNPA2B1 (heterogeneous nuclear ribonucleoprotein A2/B1)
- PCBP2 (poly(rC) binding protein 2)
- ITGB1 (integrin subunit beta 1)
- EEF1A1 (eukaryotic translation elongation factor 1 alpha 1)
- CRIM1 (cysteine rich transmembrane BMP regulator 1)
- PPP3CA (protein phosphatase 3 catalytic subunit alpha)
- WDR43 (WD repeat domain 43)
- PSMD14 (proteasome 26S subunit, non-ATPase 14)
- POTEF (POTE ankyrin domain family member F)
- MCL1 (MCL1 apoptosis regulator, BCL2 family member)
- NUP58 (nucleoporin 58)
- PDIA3 (protein disulfide isomerase family A member 3)
- ERRFI1 (ERBB receptor feedback inhibitor 1)
- NPM1 (nucleophosmin 1)
- BCLAF1 (BCL2 associated transcription factor 1)
- PDIA6 (protein disulfide isomerase family A member 6)
- BIRC3 (baculoviral IAP repeat containing 3)
- APLP2 (amyloid beta precursor like protein 2)
- HNRNPA1 (heterogeneous nuclear ribonucleoprotein A1)
- BNIP3L (BCL2 interacting protein 3 like)
- CCNL1 (cyclin L1)
- HDGF (heparin binding growth factor)
- MSN (moesin)
- SPTBN1 (spectrin beta, non-erythrocytic 1)
- ECT2 (epithelial cell transforming 2)
- HNRNPU (heterogeneous nuclear ribonucleoprotein U)
- TRA2B (transformer 2 beta homolog)
- P4HB (prolyl 4-hydroxylase subunit beta)
- EEF2 (eukaryotic translation elongation factor 2)
- TAGLN2 (transgelin 2)
- RTN4 (reticulon 4)
- ADAM9 (ADAM metallopeptidase domain 9)
- CCT5 (chaperonin containing TCP1 subunit 5)
- RPS4Y1 (ribosomal protein S4 Y-linked 1)
- CALR (calreticulin)
- DNAJC5 (DnaJ heat shock protein family (Hsp40) member C5)
- PFN1 (profilin 1)
- FAM168A (family with sequence similarity 168 member A)
- PDLIM5 (PDZ and LIM domain 5)
- AP2B1 (adaptor related protein complex 2 subunit beta 1)
- NQO1 (NAD(P)H quinone dehydrogenase 1)
- TFG (trafficking from ER to golgi regulator)
- CBX5 (chromobox 5)
- HSPD1 (heat shock protein family D (Hsp60) member 1)
- ADAM17 (ADAM metallopeptidase domain 17)
- USP3 (ubiquitin specific peptidase 3)
- PLS3 (plastin 3)
- HYOU1 (hypoxia up-regulated 1)
- SYNCRIP (synaptotagmin binding cytoplasmic RNA interacting protein)
- HNRNPA3 (heterogeneous nuclear ribonucleoprotein A3)
- EWSR1 (EWS RNA binding protein 1)
- PNN (pinin, desmosome associated protein)
- RRM2 (ribonucleotide reductase regulatory subunit M2)
- RPL3 (ribosomal protein L3)
- DLGAP5 (DLG associated protein 5)
- DHX15 (DEAH-box helicase 15)
- FAT1 (FAT atypical cadherin 1)
- YBX3 (Y-box binding protein 3)
- MAP1LC3B (microtubule associated protein 1 light chain 3 beta)
- ACTR3 (actin related protein 3)
- CENPF (centromere protein F)
- MYH9 (myosin heavy chain 9)
- CAMTA1 (calmodulin binding transcription activator 1)
- NUCKS1 (nuclear casein kinase and cyclin dependent kinase substrate 1)
- CSDE1 (cold shock domain containing E1)
- NCEH1 (neutral cholesterol ester hydrolase 1)
- FXR1 (FMR1 autosomal homolog 1)
- CNOT1 (CCR4-NOT transcription complex subunit 1)
- YBX1 (Y-box binding protein 1)
- LDHB (lactate dehydrogenase B)
- CAPZA2 (capping actin protein of muscle Z-line subunit alpha 2)
- ANXA5 (annexin A5)
- HNRNPH3 (heterogeneous nuclear ribonucleoprotein H3)
- MIER1 (MIER1 transcriptional regulator)
- UBR5 (ubiquitin protein ligase E3 component n-recognin 5)
- CLU (clusterin)
- EPB41L2 (erythrocyte membrane protein band 4.1 like 2)
- EIF3H (eukaryotic translation initiation factor 3 subunit H)
- ANP32E (acidic nuclear phosphoprotein 32 family member E)
- AHR (aryl hydrocarbon receptor)
- XRCC5 (X-ray repair cross complementing 5)
- SERBP1 (SERPINE1 mRNA binding protein 1)
- ELOVL5 (ELOVL fatty acid elongase 5)
- ATP5F1B (ATP synthase F1 subunit beta)
- CASC3 (CASC3 exon junction complex subunit)
- PRKDC (protein kinase, DNA-activated, catalytic subunit)
- SCAF4 (SR-related CTD associated factor 4)
- MIS18BP1 (MIS18 binding protein 1)
- PPP1R15A (protein phosphatase 1 regulatory subunit 15A)
- MKI67 (marker of proliferation Ki-67)
- BIRC2 (baculoviral IAP repeat containing 2)
- RNF145 (ring finger protein 145)

Decreased expression (100):
- MT2A (metallothionein 2A)
- GAPDH (glyceraldehyde-3-phosphate dehydrogenase)
- PITPNC1 (phosphatidylinositol transfer protein cytoplasmic 1)
- VIM (vimentin)
- IER3 (immediate early response 3)
- ACTG1 (actin gamma 1)
- TMSB10 (thymosin beta 10)
- FTL (ferritin light chain)
- CAVIN1 (caveolae associated protein 1)
- THSD4 (thrombospondin type 1 domain containing 4)
- RPLP1 (ribosomal protein lateral stalk subunit P1)
- ROBO2 (roundabout guidance receptor 2)
- IGFBP3 (insulin like growth factor binding protein 3)
- CYP1B1 (cytochrome P450 family 1 subfamily B member 1)
- PYGL (glycogen phosphorylase L)
- ERO1A (endoplasmic reticulum oxidoreductase 1 alpha)
- RPS8 (ribosomal protein S8)
- DOCK4 (dedicator of cytokinesis 4)
- EIF1 (eukaryotic translation initiation factor 1)
- STC1 (stanniocalcin 1)
- TPT1 (tumor protein, translationally-controlled 1)
- BICC1 (BicC family RNA binding protein 1)
- GRAMD1B (GRAM domain containing 1B)
- RPL31 (ribosomal protein L31)
- ZMYND8 (zinc finger MYND-type containing 8)
- RPL36 (ribosomal protein L36)
- EGFR (epidermal growth factor receptor)
- RPS29 (ribosomal protein S29)
- RPL35A (ribosomal protein L35a)
- SVIL (supervillin)
- ZFHX3 (zinc finger homeobox 3)
- RPS27A (ribosomal protein S27a)
- PTMA (prothymosin alpha)
- ASAP1 (ArfGAP with SH3 domain, ankyrin repeat and PH domain 1)
- DYNC1H1 (dynein cytoplasmic 1 heavy chain 1)
- FLNB (filamin B)
- COXFA4L3 (cytochrome c oxidase associated subunit FA4L3)
- RPL19 (ribosomal protein L19)
- EIF4G3 (eukaryotic translation initiation factor 4 gamma 3)
- CSGALNACT1 (chondroitin sulfate N-acetylgalactosaminyltransferase 1)
- NEBL (nebulette)
- HLA-E (major histocompatibility complex, class I, E)
- RPS19 (ribosomal protein S19)
- AGAP1 (ArfGAP with GTPase domain, ankyrin repeat and PH domain 1)
- MTHFD1L (methylenetetrahydrofolate dehydrogenase (NADP+ dependent) 1 like)
- S100A10 (S100 calcium binding protein A10)
- BASP1 (brain abundant membrane attached signal protein 1)
- HLA-B (major histocompatibility complex, class I, B)
- IGF2 (insulin like growth factor 2)
- AKAP12 (A-kinase anchoring protein 12)
- RPL37A (ribosomal protein L37a)
- CFLAR (CASP8 and FADD like apoptosis regulator)
- USP34 (ubiquitin specific peptidase 34)
- DOCK5 (dedicator of cytokinesis 5)
- TRIO (trio Rho guanine nucleotide exchange factor)
- VDAC1 (voltage dependent anion channel 1)
- RPL34 (ribosomal protein L34)
- PTPRM (protein tyrosine phosphatase receptor type M)
- OSMR (oncostatin M receptor)
- CUX1 (cut like homeobox 1)
- SAMD4A (sterile alpha motif domain containing 4A)
- HSPA5 (heat shock protein family A (Hsp70) member 5)
- SLC25A37 (solute carrier family 25 member 37)
- DST (dystonin)
- LOC102724023 (glutamine amidotransferase class 1 domain containing 3B)
- NUMB (NUMB endocytic adaptor protein)
- RPS6 (ribosomal protein S6)
- NIPBL (NIPBL cohesin loading factor)
- EFNA5 (ephrin A5)
- SNX14 (sorting nexin 14)
- VPS13B (vacuolar protein sorting 13 homolog B)
- CMIP (c-Maf inducing protein)
- RPS21 (ribosomal protein S21)
- MAML3 (mastermind like transcriptional coactivator 3)
- EHBP1 (EH domain binding protein 1)
- KCNMA1 (potassium calcium-activated channel subfamily M alpha 1)
- RPL37 (ribosomal protein L37)
- CDK13 (cyclin dependent kinase 13)
- BABAM2 (BRISC and BRCA1 A complex member 2)
- ARHGEF28 (Rho guanine nucleotide exchange factor 28)
- SHANK2 (SH3 and multiple ankyrin repeat domains 2)
- KDM3A (lysine demethylase 3A)
- RPS24 (ribosomal protein S24)
- RPL30 (ribosomal protein L30)
- CLIP1 (CAP-Gly domain containing linker protein 1)
- DHRSX (dehydrogenase/reductase X-linked)
- SH3KBP1 (SH3 domain containing kinase binding protein 1)
- AHNAK (AHNAK nucleoprotein)
- CHD9 (chromodomain helicase DNA binding protein 9)
- NFAT5 (nuclear factor of activated T cells 5)
- SERPINE2 (serpin family E member 2)
- NHSL1 (NHS like 1)
- ARHGAP26 (Rho GTPase activating protein 26)
- RACK1 (receptor for activated C kinase 1)
- GLIS3 (GLIS family zinc finger 3)
- ZBTB20 (zinc finger and BTB domain containing 20)
- RPS27 (ribosomal protein S27)
- SLC38A1 (solute carrier family 38 member 1)
- ITFG1 (integrin alpha FG-GAP repeat containing 1)
- KIF13A (kinesin family member 13A)
